Organism: Rattus norvegicus
Source: Enrichr library TG GATES 2020
Set type: genes differentially expressed in rat or human cells and tissues after a compound
Resource: https://toxico.nibiohn.go.jp/english/

Genes (150):
Glyctk, Eif4ebp2, Hyls1, Gadd45a, Ppp4r2, Fzd4, Cybb, Pmepa1, Zeb2, Akap13, Sh3yl1, Gar1, Trim25, Cdkn1a, Ifnar1, Ppm1k, Il1a, C19h1orf198, Rhpn2, Nceh1, Ak4, Mdh1, Cirbp, Arl8b, Cxcl1,
Agxt2, Trim59, Pak1ip1, Ppan, Vasn, Ptpn4, Fam13a, Abcc4, Card10, Simc1, Mknk2, Bcl6, Cobl, Trmt61a, Tsc22d1, Tom1l2, Zfhx3, B4galnt1, Srsf5, Rb1, Smad7, Atp1b1, LOC102549203, Uri1, Irs3,
Pus3, Mical2, Acot2, LOC102555400, Zfp800, Cited2, RGD1559600, Baiap2, Eepd1, Atp8b1, Lyst, Arhgef7, Nfix, Eri2, Epb41l5, Aspm, Gpcpd1, Stard4, Clk1, Tent5a, Pdk4, Chmp4c, Rapgef4, Rab30, Mmd2,
Plxnb1, Sgpl1, Chd9, Lmnb1, Onecut1, Tmem11, Acsm5, Trmt6, Adgre1, Fmo4, Nup98, Tceal1, Lpin2, Pdp2, Acvr1, Nr1d2, CRXOS, Gskip, Socs2, Tjp3, Sgf29, Chd7, Vnn1, Rhobtb1, Fitm2,
Ppp2r1b, Ythdf2, Lurap1l, Dusp1, Trib3, Ednra, Polr1f, Fam204a, Meis1, Stbd1, Cul2, Por, LOC102554026, Meox2, Dhx36, Rsrp1, Cd320, Igg-2a, Tent5c, Pfkfb1, Ago1, Zng1a, Zfp467, Abhd2, Angptl4,
Slc1a4, Gadd45b, Gtpbp4, Insig2, Srxn1, Ablim3, Atxn1l, Prkab1, Rtn4, Atf4, Hhex, Zmynd8, H1f0, Pkdcc, Mtap, Pcp4l1, Junb, Prps2, Zcchc7, Zfc3h1, Wdr43, Mdm2, Slc45a3, Per2, RT1-CE5

Set: 3hr phenobarbital
